Organism: Homo sapiens
Source: Enrichr library LINCS L1000 Chem Pert Consensus Sigs
Set type: genes differentially expressed after treatment with a drug or compound
Resource: https://maayanlab.cloud/sigcom-lincs/#/Download

Up-regulated or higher (243):
UBQLN2 CHMP6 NSDHL RRS1 HAT1 KCNK12 FOLR1 IGFBP4 TCF21 SLC20A1 CPA3 IGF1 CLCA4 MAGED1 LAMP3 ENO3 TRIM36 PDLIM5 POU2AF1 EAF2 HBD FABP5 PARM1 MATN2 ANP32B
DAAM1 RFTN1 DPY19L1 ALDH3A2 CHGA TENT5A GPM6B FZD10 EGFL6 RRAGD TUBB6 ALCAM CADM1 GYG2 MYL4 AZU1 TOR1A TSLIG3A ASPN AKR1C1 NELL2 TCIM HNRNPD PCGF2 CSRP3
IL1R1 UCHL1 CKM RRAD RDH14 PAPSS2 PNMA1 USO1 EMP2 KLHL41 FGG FASTKD1 AMMECR1 ZFPM2 TSPAN12 KCNK3 TAGLN MMP10 CYCS SLC26A2 ADRA2A PRPF40A AIMP2 PUF60 ODC1
ADIRF FADS1 AXL HMGB3 SERPINA1 PRKAR2B OGN NR4A2 COL14A1 ACTA1 MID1 IDO1 BHLHE41 ELANE PRTN3 PODXL FBXO11 TNFRSF17 ME2 ANXA2 TMEM176B TUBB3 CD38 INSM1 BTG2
CYP4B1 BMP2 ABCA8 AK1 ERP44 CAP2 NECTIN3 TBX2 PIR PSMD14 GREB1 COL4A3 LXN DNAJC15 KRT19 RGS1 PPP2R5E LSM5 ID4 CLGN CRIP2 ABCA3 ZBTB20 MPO TXN
TXNDC15 CCR2 TM7SF3 HTATIP2 SEL1L3 HPGD CHD7 CRIP1 PEG10 FHOD3 SRGN ACOT9 GNAS SFPQ CAST CLIC5 GALNT2 HACD2 LAPTM4B LPL TMEM14B HLA-DRA ELF5 JCHAIN ANK2
HNRNPU TNS3 PLN DBI TXNDC9 ALOX5 L1CAM CRISP3 TUBB4B HNRNPA2B1 NID1 TNNC1 TRHDE GSPT2 TXNL1 SLC47A1 CYP24A1 TMEM131 RNASE2 SMARCA1 THBS1 ENPP4 JPT1 AHSP ATP5F1C
PCOLCE2 TP53I3 NACC2 EPB41L3 NEFH CXADR PLAC8 GPATCH8 HACD1 RARRES2 UCP2 FABP4 ADH1B DHCR24 PID1 NUP85 PSMA6 COX6A2 CTSG CALCA SERPINB9 ACAT2 SLIRP VAPA ELF1
NR2F1 CDC20 COQ2 ZDHHC6 SFTPD TACC2 CHGB NR2F6 DUSP5 RBP1 ATP9B CHAC1 PSMD11 DUSP3 CLC MSLN SGCE MALL LHFPL6 CRISPLD2 TTN USP13 MDFIC KRT13 CDH19
F3 YME1L1 ADGRG2 PCDH9 FRZB GPRC5A DLC1 SGCB LASP1 HBB MBD2 MYL2 AKR1C2 CLU FKBP11 ISG20 FZD1 CEACAM1

Down-regulated or lower (247):
SHTN1, ARPP19, KLHL24, PLCB1, DHRS7, CHN1, MAFB, EFNA1, ICAM1, PLK2, CDC37, MAGEA3, SLC25A14, TESC, ADM, UGT2B15, TIMM9, NNT, NDRG1, SH3BGRL, ZNF266, GRB7, EDEM3, HOXC10, MBD4,
STK38L, CALML5, PDE2A, ENC1, MAGEA6, VASP, SLC6A6, PLXDC1, VTCN1, IPO13, EIF5A, CTSK, ABCA2, FXYD2, SRC, BAALC, RNF130, KIF1B, CLCA2, FGF13, NDP, IQCK, EIF3H, AZGP1, CSGALNACT1,
TRIB3, ANO3, RNF44, SLC1A2, FAM162A, RNASET2, ZNF395, SGK1, CPB1, FKBP1A, NKX3-1, ATP2B2, ETNPPL, SCD5, GLUL, KLK6, STUB1, ITGAX, CYB561, NUPR1, HEY1, CLTB, TRIM29, CA11, HPCA,
JUP, IL17RB, CA2, ATP6V1F, BCR, RIN2, FXYD3, SOX9, CCL18, SHC1, RPL29, ARPP21, SPRED2, DRC9, FUCA1, NTRK2, ATP2B1, RPL14, PI3, KCNJ2, NPRL2, RAB40B, KRT14, MAST3, NSA2,
VGLL4, TMEM168, COL4A2, NBPF10, LETMD1, SLC11A2, PRAME, IGBP1, CST3, HMG20B, GPR88, PBXIP1, SPON2, CXCL10, KLHL2, LPAR6, AKR1C3, DSG3, LYPD3, PDP1, KRT17, MMP9, SCAMP1, FAP, DSP,
SLC17A9, ZNF277, NFAT5, S100A7, NRN1, NTS, KRT5, CPS1, AMPD3, PGGHG, TNFRSF10B, PCOLCE, PGF, STK26, RGS14, CD248, SLCO4A1, CENPE, GPX4, F12, TFF1, CALHM2, GUCY1B1, TMEM63A, GPNMB,
COL1A2, PLTP, RGS4, CDK5RAP3, PILRB, PIP, IKZF1, PROM1, IL32, TPD52L1, LCP2, CYP2C9, EYA1, GPR37, DNAJB1, TRIP6, TLE4, PDE10A, EIF3M, PIN1, CALM3, TPST2, GNG12, GAD2, TMEM204,
GBP2, ITPR1, DSC3, ULK1, BCHE, R3HDM4, IMPDH2, LTF, GNA13, COPZ1, PLPP2, CLNS1A, RPL36, SLC12A2, KCTD12, IL13RA2, AREG, POF1B, TCN1, VNN1, APOD, HSPA4L, OXA1L, CLEC2B, CCNB1IP1,
GABARAPL1, EIF3G, ARMCX6, IL2RG, HSPA6, NMD3, TDO2, HAUS4, MXRA7, ZMAT3, TUFT1, TLR4, SOD2, ARF5, AQP9, SERPINB5, TNC, RHOC, SESN1, CRABP2, TPM4, MKNK1, RNF167, TLR2, TRIM2,
LAMA4, NT5DC2, IL2RB, NRGN, SYNGR3, SPRR1B, CA12, DAB2, CEMIP, SERPINB2, IQSEC1, KDM7A, CIAO3, CSRP1, F5, KLHL21, CFTR, DIAPH1, PKP3, KDM3A, MINDY1, MAZ

Set: Cyproterone
